Prednisolone-Hemisuccinate
Homo sapiens, Enrichr library LINCS L1000 Chem Pert Consensus Sigs

Set type: genes differentially expressed after treatment with a drug or compound
Resource: https://maayanlab.cloud/sigcom-lincs/#/Download

Up-regulated or higher (247):
NAMPT, OXA1L, REXO2, SCEL, AKAP12, ATG3, LRIG1, ITGB2, SMARCD2, CHP1, NEFH, HILPDA, CDC42EP4, AK4, SLA, PIN1, KRT5, DIMT1, PODXL, VDAC1, TBC1D9B, EDNRB, S100A9, TXNDC9, POLE2,
LCP2, POP5, TSC22D3, COL4A2, DUSP12, KLF9, TMEM70, EMP1, FKBP11, DEPP1, PMEL, SUV39H1, ALOX5AP, SLC1A3, F12, FABP5, ZW10, SERPINA3, TMEM131L, IL2RB, GADD45B, NFKBIA, SGCB, FIS1, VCAN,
ABLIM1, SCGB2A2, TPM2, DNTT, MXRA7, HOMER2, GJA1, UQCRC2, VSIG4, TRMT2B, KRT2, MCL1, RGCC, RORA, PRAME, NCOA4, EIF5A, PGAM1, NDUFA8, PPIC, SEC14L2, MT1M, PDLIM1, LRRN3, PEX11B,
TYRP1, RHOB, SERPINB3, CXCL5, SERPINF1, SCGB1A1, GZMB, C3, IGF1, DUSP1, LOX, SRPX2, IMP3, METTL5, EFEMP1, TNC, HNRNPL, VWA1, CYP4B1, HEATR1, RHOA, GNMT, NETO2, DPYSL3, GSTA4,
CDH2, ALPL, CNN1, OXTR, S100A8, TGFBR2, NCAPD3, CD14, HBB, MPZL2, RESF1, ZBTB16, NPRL2, SFTPD, PRKAG2, TRIAP1, UCHL1, PDZD2, S100A2, RBM3, SOX17, CASP2, PALMD, PIP, KRT6A,
FKBP5, MTA1, ZAP70, COL18A1, ALOX15B, PUS7, ITM2A, ATP6V0E2, POLR1D, FBLN5, RUNX1, BCAT1, NDUFB2, ME2, SORBS1, SOX11, CD34, MAMLD1, ELK3, WFDC2, F2R, ELAVL1, ALDH1A3, C1QTNF3, EIF4A3,
JAG2, OAS2, SFTPC, GREB1, GZMH, SLPI, IGHMBP2, MRPS30, DERA, GYPC, LAPTM5, PRKCH, SCG2, ACTB, LAMC1, PCLAF, PRKCD, PWP1, SPARC, ELOVL5, LTF, RAMP1, HCLS1, BACH2, IFITM3,
PGC, HOPX, NKG7, IFITM1, TNFSF10, TMEM204, P4HB, GNLY, CALD1, SERPINE1, MAOB, SSR3, ADA, CSRP2, PCNA, IFITM2, SPON1, B4GALT1, MME, BAG1, EIF2S3, BAG2, TDP1, CRIP2, PCOLCE2,
CHSY1, JADE2, CYB5A, FJX1, AQP3, SACS, PTCH1, PRF1, CDK2AP1, RNH1, COG5, TIMM8B, PTH2R, PDE3B, GALNT14, FLG, RCAN1, DLAT, IL32, PGGHG, NIP7, ATP2B4, TAGLN2, TUBB6, SFTPA2,
TUBB, CSK, ANGPTL4, PLTP, ZMAT3, SYBU, PHKA1, CST7, MGAT2, RHOH, BCHE, PSMA3, DUS1L, BNIP3, HPGD, AQP4, TBCD, GRIA2, CRIP1, CD53, ACSL1, MKNK1

Down-regulated or lower (245):
ATP9A, PLPP3, TBL1X, GNA11, CPB1, LYZ, TCEAL2, CLU, MARCKS, AP1M2, FGFR2, IGSF6, PIP5K1B, IGFBP3, VNN1, CDKN1A, CDKN1B, EPHX1, PFKM, NRP1, PDE2A, CAST, STXBP2, PHACTR2, PER3,
NUPR1, LAPTM4B, CHN2, PCP4, LEPROT, SLC7A11, BST2, NUDT9, C2CD5, SEL1L3, ATP1A1, GPRC5B, USP22, MSMO1, PRKCSH, COL2A1, AFP, COL4A3, SST, JAG1, FTH1, PRSS21, CEACAM5, ADGRG2, CDH17,
LAPTM4A, SLC43A3, FBXO21, CTSK, ACAT2, CD40, DMXL2, HHEX, DUSP4, LGALS3, GDF15, PLXNC1, GALNT3, SQLE, VEZF1, PRSS3, CTBP2, PDXDC1, PAN2, CORO1B, CTSE, LGALS4, INHBE, STX3, BANK1,
G6PD, ASAP2, ZBTB20, SULT1C2, TPBG, ADGRG6, LGALS2, SMPDL3A, CEACAM6, SQSTM1, RPS4Y1, S100P, CYP1B1, IER3, ENPP1, PHGDH, BLNK, SLC2A10, DNAJC12, PITX1, ADAMDEC1, MMP12, FADS1, GOT1, TOB1,
ALB, QPRT, SIX2, ZBTB18, BEX1, CRP, MGLL, INAVA, TMEM106C, ATP2B1, BTG1, ZNF331, GREM1, TES, SNX13, TNFRSF11B, RTN3, SLC3A1, BMP2, MXRA5, MICALL2, RASGRP1, HSPA1A, SH3GL2, TFF2,
LIMA1, CXCL9, YWHAZ, MTMR11, ALDOB, HMGN5, CPA3, PSME4, RBP4, PDLIM4, SCAND1, ABAT, PTBP2, SPAG1, PRKACB, ARG2, EIF1AY, SLC7A7, ANK3, ABCC3, DLX2, TSPAN8, C4BPB, PXMP2, CDK5RAP3,
LY75, RAP2A, SPINK1, KCTD12, AMIGO2, ZNF580, JOSD1, GALNT6, TOX3, DPY19L4, FCHO1, GSTM3, NELL2, CRISP3, CLC, POLR2B, CPVL, PLA2G4A, ANXA10, INSR, NOTCH2, ATF3, PLAC8, ISYNA1, DNAJC6,
HDAC9, PBX1, GRAMD1C, TMT1A, SULT1A1, NET1, VEGFA, ADD3, DDR2, DDIT3, HAMP, SPINT2, RRBP1, SLC38A1, KRT19, TBC1D9, ACOX2, CYCS, SDC4, DNASE1L3, ABHD4, SLCO3A1, ACP5, INSIG1, MED13,
ARHGAP29, RNF167, TRIM33, CA2, NEBL, ID1, NTRK2, HNMT, IGFBP1, PEG3, QPCT, CDH1, SOX9, PLXNB2, ARNT2, CAB39, PMP22, ACSL3, CHIC2, TFF1, ITPRID2, RND3, CPE, HMOX1, GABRE,
GTPBP1, KCNJ2, CARD10, HSD17B2, PPT1, DKK1, DUOX2, AZU1, DAB2, SMAD3, HDAC1, COBL, PTPRK, MID1, KYNU, BRD4, PDGFC, GPX2, RAP1GAP, PDE1A
